# CPC009 PC3 6H-carbidopa-10.0

Organism: Homo sapiens
Source: Enrichr library LINCS L1000 Chem Pert
Set type: genes differentially expressed after treatment with a drug or compound
Resource: https://clue.io/

Up-regulated or higher (20):
- SOS2 (SOS Ras/Rho guanine nucleotide exchange factor 2)
- NPRL3 (NPR3 like, GATOR1 complex subunit)
- NR0B1 (nuclear receptor subfamily 0 group B member 1)
- CAPG (capping actin protein, gelsolin like)
- NR0B2 (nuclear receptor subfamily 0 group B member 2)
- PHKA1 (phosphorylase kinase regulatory subunit alpha 1)
- PSG3 (pregnancy specific beta-1-glycoprotein 3)
- ITPR1 (inositol 1,4,5-trisphosphate receptor type 1)
- IREB2 (iron responsive element binding protein 2)
- PIGF (phosphatidylinositol glycan anchor biosynthesis class F)
- TAFAZZIN (tafazzin, phospholipid-lysophospholipid transacylase)
- CPSF4 (cleavage and polyadenylation specific factor 4)
- NASP (nuclear autoantigenic sperm protein)
- RNF167 (ring finger protein 167)
- PSORS1C2 (psoriasis susceptibility 1 candidate 2)
- PSMD10 (proteasome 26S subunit, non-ATPase 10)
- CDH3 (cadherin 3)
- HUS1 (HUS1 checkpoint clamp component)
- CHAC1 (ChaC glutathione specific gamma-glutamylcyclotransferase 1)
- ARHGAP12 (Rho GTPase activating protein 12)

Down-regulated or lower (9):
- CLDN7 (claudin 7)
- ADRB3 (adrenoceptor beta 3)
- PDIA6 (protein disulfide isomerase family A member 6)
- CENPM (centromere protein M)
- IGFBP2 (insulin like growth factor binding protein 2)
- CSNK2A1 (casein kinase 2 alpha 1)
- ESS2 (ess-2 spliceosome associated protein)
- ACSBG1 (acyl-CoA synthetase bubblegum family member 1)
- DOK4 (docking protein 4)
